Organism: Homo sapiens
Source: Enrichr library LINCS L1000 Chem Pert
Set type: genes differentially expressed after treatment with a drug or compound
Resource: https://clue.io/

Up-regulated or higher (92):
- LMO4 (LIM domain only 4)
- PLCE1 (phospholipase C epsilon 1)
- FLJ42627 (uncharacterized LOC645644)
- EDA (ectodysplasin A)
- IFT81 (intraflagellar transport 81)
- WWOX (WW domain containing oxidoreductase)
- HLF (HLF transcription factor, PAR bZIP family member)
- CA14 (carbonic anhydrase 14)
- FPGS (folylpolyglutamate synthase)
- GRN (granulin precursor)
- DYRK3 (dual specificity tyrosine phosphorylation regulated kinase 3)
- CCT8 (chaperonin containing TCP1 subunit 8)
- MELK (maternal embryonic leucine zipper kinase)
- NCR3 (natural cytotoxicity triggering receptor 3)
- PTK2B (protein tyrosine kinase 2 beta)
- CLIP1 (CAP-Gly domain containing linker protein 1)
- CYP51A1 (cytochrome P450 family 51 subfamily A member 1)
- TANK (TRAF family member associated NFKB activator)
- MEIS3P1 (Meis homeobox 3 pseudogene 1)
- NR4A2 (nuclear receptor subfamily 4 group A member 2)
- KDM4A (lysine demethylase 4A)
- MTMR7 (myotubularin related protein 7)
- PAX4 (paired box 4)
- URI1 (URI1 prefoldin like chaperone)
- INF2 (inverted formin 2)
- KLHL21 (kelch like family member 21)
- AMT (aminomethyltransferase)
- DPY19L1 (dpy-19 like C-mannosyltransferase 1)
- TBC1D1 (TBC1 domain family member 1)
- PLPBP (pyridoxal phosphate binding protein)
- HEXIM1 (HEXIM P-TEFb complex subunit 1)
- ZNF586 (zinc finger protein 586)
- AMZ2 (archaelysin family metallopeptidase 2)
- KERA (keratocan)
- CORO1A (coronin 1A)
- CCL25 (C-C motif chemokine ligand 25)
- PGAM1 (phosphoglycerate mutase 1)
- ABCC6 (ATP binding cassette subfamily C member 6)
- IFT122 (intraflagellar transport 122)
- DYNC1LI2 (dynein cytoplasmic 1 light intermediate chain 2)
- HNRNPL (heterogeneous nuclear ribonucleoprotein L)
- DICER1 (dicer 1, ribonuclease III)
- CCKAR (cholecystokinin A receptor)
- PATJ (PATJ crumbs cell polarity complex component)
- PTMA (prothymosin alpha)
- KCNMA1 (potassium calcium-activated channel subfamily M alpha 1)
- LY75 (lymphocyte antigen 75)
- CCR3 (C-C motif chemokine receptor 3)
- HOMER2 (homer scaffold protein 2)
- ING1 (inhibitor of growth family member 1)
- CD44 (CD44 molecule (IN blood group))
- WFDC8 (WAP four-disulfide core domain 8)
- HSPH1 (heat shock protein family H (Hsp110) member 1)
- PMEPA1 (prostate transmembrane protein, androgen induced 1)
- NREP (neuronal regeneration related protein)
- HUNK (hormonally up-regulated Neu-associated kinase)
- TAF4 (TATA-box binding protein associated factor 4)
- CPD (carboxypeptidase D)
- NPRL3 (NPR3 like, GATOR1 complex subunit)
- UTP14A (UTP14A small subunit processome component)
- CAPRIN1 (cell cycle associated protein 1)
- ALG8 (ALG8 alpha-1,3-glucosyltransferase)
- TGM3 (transglutaminase 3)
- DLEC1 (DLEC1 cilia and flagella associated protein)
- KRT38 (keratin 38)
- NPAS2 (neuronal PAS domain protein 2)
- TRIM13 (tripartite motif containing 13)
- GJB5 (gap junction protein beta 5)
- CBX3 (chromobox 3)
- PHGDH (phosphoglycerate dehydrogenase)
- MAP2K2 (mitogen-activated protein kinase kinase 2)
- TAF6 (TATA-box binding protein associated factor 6)
- KATNA1 (katanin catalytic subunit A1)
- NBR1 (NBR1 autophagy cargo receptor)
- DTL (denticleless E3 ubiquitin protein ligase adapter)
- NRP2 (neuropilin 2)
- HIGD2A (HIG1 hypoxia inducible domain family member 2A)
- ANXA2P1 (annexin A2 pseudogene 1)
- KANSL1L (KAT8 regulatory NSL complex subunit 1 like)
- TLCD3A (TLC domain containing 3A)
- ITGA2 (integrin subunit alpha 2)
- COPZ2 (coat protein complex I subunit zeta 2)
- ARHGEF3 (Rho guanine nucleotide exchange factor 3)
- HSP90B1 (heat shock protein 90 beta family member 1)
- AASS (aminoadipate-semialdehyde synthase)
- TMEM258 (transmembrane protein 258)
- GTF2H3 (general transcription factor IIH subunit 3)
- IGHM (immunoglobulin heavy constant mu)
- FOXC2 (forkhead box C2)
- ITGB3 (integrin subunit beta 3)
- ITGA2B (integrin subunit alpha 2b)
- IER3IP1 (immediate early response 3 interacting protein 1)

Down-regulated or lower (61):
- ABCA6 (ATP binding cassette subfamily A member 6)
- ACO2 (aconitase 2)
- ADO (2-aminoethanethiol dioxygenase)
- AP3S2 (adaptor related protein complex 3 subunit sigma 2)
- ARHGAP11A (Rho GTPase activating protein 11A)
- ASMT (acetylserotonin O-methyltransferase)
- ATF7IP (activating transcription factor 7 interacting protein)
- ATP9A (ATPase phospholipid transporting 9A)
- ATXN7L1 (ataxin 7 like 1)
- AURKA (aurora kinase A)
- BEND5 (BEN domain containing 5)
- BLNK (B cell linker)
- BLOC1S1 (biogenesis of lysosomal organelles complex 1 subunit 1)
- BNIP3L (BCL2 interacting protein 3 like)
- C11orf71 (chromosome 11 open reading frame 71)
- CA4 (carbonic anhydrase 4)
- CACNB1 (calcium voltage-gated channel auxiliary subunit beta 1)
- CALM1 (calmodulin 1)
- CASP10 (caspase 10)
- CCL18 (C-C motif chemokine ligand 18)
- CCN2 (cellular communication network factor 2)
- CCPG1 (cell cycle progression 1)
- CD6 (CD6 molecule)
- CDKN1C (cyclin dependent kinase inhibitor 1C)
- CENPM (centromere protein M)
- CEP135 (centrosomal protein 135)
- CEP83 (centrosomal protein 83)
- COPS6 (COP9 signalosome subunit 6)
- COX7A2 (cytochrome c oxidase subunit 7A2)
- CPNE6 (copine 6)
- CPS1 (carbamoyl-phosphate synthase 1)
- CRHR1 (corticotropin releasing hormone receptor 1)
- CSPG4 (chondroitin sulfate proteoglycan 4)
- CYP2A7 (cytochrome P450 family 2 subfamily A member 7)
- DDR1 (discoidin domain receptor tyrosine kinase 1)
- DNAL4 (dynein axonemal light chain 4)
- DTNB (dystrobrevin beta)
- FERMT2 (FERM domain containing kindlin 2)
- FLOT1 (flotillin 1)
- GABRA4 (gamma-aminobutyric acid type A receptor subunit alpha4)
- GAR1 (GAR1 ribonucleoprotein)
- GATA3 (GATA binding protein 3)
- HDAC6 (histone deacetylase 6)
- HERC6 (HECT and RLD domain containing E3 ubiquitin protein ligase family member 6)
- HESX1 (HESX homeobox 1)
- IPO13 (importin 13)
- LRP10 (LDL receptor related protein 10)
- MTCL1 (microtubule crosslinking factor 1)
- NMT1 (N-myristoyltransferase 1)
- NR3C1 (nuclear receptor subfamily 3 group C member 1)
- NR3C2 (nuclear receptor subfamily 3 group C member 2)
- PFKL (phosphofructokinase, liver type)
- RASA1 (RAS p21 protein activator 1)
- RETREG2 (reticulophagy regulator family member 2)
- RTN2 (reticulon 2)
- SEC22B (SEC22 homolog B, vesicle trafficking protein)
- SLC25A16 (solute carrier family 25 member 16)
- SMC4 (structural maintenance of chromosomes 4)
- SMNDC1 (survival motor neuron domain containing 1)
- TBC1D31 (TBC1 domain family member 31)
- XBP1 (X-box binding protein 1)

Gene set: CPC012 HCC515 6H-t5212475-10.0
